Organism: Homo sapiens
Source: Enrichr library LINCS L1000 Chem Pert
Set type: genes differentially expressed after treatment with a drug or compound
Resource: https://clue.io/

Up-regulated or higher (108):
- EIF2S3 (eukaryotic translation initiation factor 2 subunit gamma)
- IMPDH2 (inosine monophosphate dehydrogenase 2)
- SAT1 (spermidine/spermine N1-acetyltransferase 1)
- LPIN1 (lipin 1)
- TPP1 (tripeptidyl peptidase 1)
- RPL28 (ribosomal protein L28)
- ADH1B (alcohol dehydrogenase 1B (class I), beta polypeptide)
- DELE1 (DAP3 binding cell death enhancer 1)
- ORAI3 (ORAI calcium release-activated calcium modulator 3)
- GOLGA8A (golgin A8 family member A)
- FOXN3 (forkhead box N3)
- HDAC9 (histone deacetylase 9)
- MCTP1 (multiple C2 and transmembrane domain containing 1)
- NOP53 (NOP53 ribosome biogenesis factor)
- SQSTM1 (sequestosome 1)
- CCNB1IP1 (cyclin B1 interacting protein 1)
- CHPT1 (choline phosphotransferase 1)
- SLC12A2 (solute carrier family 12 member 2)
- H2AC6 (H2A clustered histone 6)
- H2BC12 (H2B clustered histone 12)
- TM4SF1 (transmembrane 4 L six family member 1)
- EPHA3 (EPH receptor A3)
- IGHM (immunoglobulin heavy constant mu)
- ATF3 (activating transcription factor 3)
- SEMA3C (semaphorin 3C)
- PLCB4 (phospholipase C beta 4)
- NRN1 (neuritin 1)
- EPS8 (EGFR pathway substrate 8, signaling adaptor)
- IGBP1 (immunoglobulin binding protein 1)
- COL8A2 (collagen type VIII alpha 2 chain)
- LETMD1 (LETM1 domain containing 1)
- LAMP2 (lysosome associated membrane protein 2)
- SOD2 (superoxide dismutase 2)
- CEBPB (CCAAT enhancer binding protein beta)
- SCD5 (stearoyl-CoA desaturase 5)
- GSDMB (gasdermin B)
- NET1 (neuroepithelial cell transforming 1)
- MAFF (MAF bZIP transcription factor F)
- GDF15 (growth differentiation factor 15)
- SLC67A1 (solute carrier family 67 member 1)
- EEF1A2 (eukaryotic translation elongation factor 1 alpha 2)
- LGALS3BP (galectin 3 binding protein)
- OPTN (optineurin)
- TIMM9 (translocase of inner mitochondrial membrane 9)
- ANGPTL2 (angiopoietin like 2)
- PGLS (6-phosphogluconolactonase)
- NUPR1 (nuclear protein 1, transcriptional regulator)
- ITGA6 (integrin subunit alpha 6)
- PTPRO (protein tyrosine phosphatase receptor type O)
- CELF2 (CUGBP Elav-like family member 2)
- CAMK2N1 (calcium/calmodulin dependent protein kinase II inhibitor 1)
- MGAT4B (alpha-1,3-mannosyl-glycoprotein 4-beta-N-acetylglucosaminyltransferase B)
- GPNMB (glycoprotein nmb)
- ATM (ATM serine/threonine kinase)
- MMP3 (matrix metallopeptidase 3)
- IFIT3 (interferon induced protein with tetratricopeptide repeats 3)
- RSL1D1 (ribosomal L1 domain containing 1)
- DARS1 (aspartyl-tRNA synthetase 1)
- CNIH1 (cornichon family member 1)
- STK39 (serine/threonine kinase 39)
- OGT (O-linked N-acetylglucosamine (GlcNAc) transferase)
- EIF2D (eukaryotic translation initiation factor 2D)
- ASAP2 (ArfGAP with SH3 domain, ankyrin repeat and PH domain 2)
- SNHG32 (small nucleolar RNA host gene 32)
- CTSK (cathepsin K)
- TOX (thymocyte selection associated high mobility group box)
- NR4A2 (nuclear receptor subfamily 4 group A member 2)
- THBS3 (thrombospondin 3)
- HMGA1 (high mobility group AT-hook 1)
- ZNF277 (zinc finger protein 277)
- ZFAND1 (zinc finger AN1-type containing 1)
- ZNF91 (zinc finger protein 91)
- GREM1 (gremlin 1, DAN family BMP antagonist)
- SLC35A3 (solute carrier family 35 member A3)
- NT5E (5'-nucleotidase ecto)
- AHNAK2 (AHNAK nucleoprotein 2)
- FZD6 (frizzled class receptor 6)
- ATP9A (ATPase phospholipid transporting 9A)
- DKK3 (dickkopf Wnt signaling pathway inhibitor 3)
- GSN (gelsolin)
- CAMLG (calcium modulating ligand)
- SERPINF1 (serpin family F member 1)
- ERAP1 (endoplasmic reticulum aminopeptidase 1)
- H2BC12L (H2B clustered histone 12 like)
- RPL31 (ribosomal protein L31)
- MET (MET proto-oncogene, receptor tyrosine kinase)
- IRS2 (insulin receptor substrate 2)
- TMEM135 (transmembrane protein 135)
- NPDC1 (neural proliferation, differentiation and control 1)
- TSC22D1 (TSC22 domain family member 1)
- CEMIP (cell migration inducing hyaluronidase 1)
- MAP2K5 (mitogen-activated protein kinase kinase 5)
- GRB7 (growth factor receptor bound protein 7)
- WDR45 (WD repeat domain 45)
- VPS51 (VPS51 subunit of GARP complex)
- PIGP (phosphatidylinositol glycan anchor biosynthesis class P)
- MFAP5 (microfibril associated protein 5)
- HLA-E (major histocompatibility complex, class I, E)
- HMGA2 (high mobility group AT-hook 2)
- LEF1 (lymphoid enhancer binding factor 1)
- GUSBP3 (GUSB pseudogene 3)
- ADRB2 (adrenoceptor beta 2)
- CD55 (CD55 molecule (Cromer blood group))
- LGALS4 (galectin 4)
- SP110 (SP110 nuclear body protein)
- IFI6 (interferon alpha inducible protein 6)
- NEAT1 (nuclear paraspeckle assembly transcript 1)
- BEX4 (brain expressed X-linked 4)

Down-regulated or lower (98):
PRPF4, ENPP2, PGAM1, SCGB1D2, ALDH1A2, GCLM, FEN1, S100A2, GINS2, WFDC2, MAL, SIVA1, DEFB1, GTF2A2, TUBG1, MYBL2, HSPA2, ANXA2, SLC39A8, PDZK1, ANXA6, SLC16A3, RBP1, ALDOC, H2AZ1,
MLLT11, GATM, BIRC5, S100A9, AURKA, MCM10, UCHL1, DLGAP5, ANP32E, EGLN3, KRT6A, HMGCS1, AOC1, SNRPB, SFN, COL3A1, CLDN10, TUBB4B, TUBB3, HSPA5, GINS1, GTSE1, CDK1, FGFR3, CCNF,
AQP3, CDC6, KIF20A, BUB1, TSPAN13, CCNA2, EIF4A3, MSX1, CDC25A, TACSTD2, RGS2, TARP, MKI67, SELENOT, GSTP1, SRSF3, SHCBP1, POLE2, RBM47, KRT14, PBK, CSTA, HSPA1A, TPX2, ASF1B,
ENG, YKT6, DDIT4, SRGN, LTF, CCND3, ELAVL1, SPC25, S100A8, SDF2L1, CDC42, OLFML3, SLPI, KRT5, NAT1, SRSF7, SERPINH1, CNDP2, STRA13, CYB5A, TUBB6, PON3, CA12

Gene list: LJP006 A375 24H-ZSTK-474-10
